# BRD-K87142802_veliparib_HEPG2_24_h_0.37_um

Organism: Homo sapiens
Source: Harmonizome dataset LINCS L1000 CMAP Signatures of Differentially Expressed Genes for Small Molecules
Set type: small molecule perturbation
Association: gene-small molecule associations by differential expression of gene following small molecule perturbation
Measurement: gene expression by L1000 assay

Increased expression (32):
PPBP, CEACAM6, TNNT1, GALNT1, MMP10, COCH, 1060P11.3, SCGB2A2, TFPI2, NKX3-1, CFI, HDGFL3, EREG, TM6SF1, DNAJA3, TPM4, ARG1, CP, YWHAE, HPGD, DSG3, HACD1, TGM2, NPTX2, FPR1,
NSG1, CRABP1, OLFM1, NNMT, BACE2, BEX3, MAP1B

Decreased expression (31):
USP14, INPP5A, SPRED2, GPM6A, RCAN2, NRIP1, CYP4B1, MXRA5, MEIS1, IMPA2, HLA-DPA1, HLA-DQA1, SFRP1, TCF4, STC1, TLR4, KRT18, MGP, MECOM, OAT, GPC3, LGALS1, LRIG1, COL9A3, TRIM2,
LITAF, ALDOA, TNIP1, DACH1, PRDX2, LAMP5
